Set: spironolactone-5781
Species: Homo sapiens
Database: Harmonizome dataset CMAP Signatures of Differentially Expressed Genes for Small Molecules
Set type: small molecule perturbation
Association: gene-small molecule associations by differential expression of gene following small molecule perturbation
Measurement: gene expression by microarray

Increased expression (100):
SUSD5, APAF1, MYL2, RABEP2, KRTAP9-9, MTSS2, AHNAK, DTX3, CLMN, NFKBIL1, BTBD8, MBNL2, SPINK5, ARNT, KRT34, CDK10, IL21R, ETS1, ZNF254, TAGLN3, IGKV1D-13, LINC01558, OAS1, TFCP2L1, CNKSR2,
MT1G, POU5F1B, FGB, REEP2, BTRC, ANGPTL4, PDE3B, SH3BP2, DNMT3A, ITPK1, RTCA, CNGB3, ARHGAP22, MORN1, COLEC12, LOC202181, FOXE1, SIGLEC6, HSD17B6, PGM5, LEPR, RGS5, RHEB, WSB1, TNFRSF17,
AVP, TUBA3C, APBA1, BAZ2A, GK, KLHL23, A4GNT, ADCK2, BMP7, MEGF8, MAN2A2, CHRNA3, EDNRB, PPP1R3D, PPP3R1, NGF, TBC1D22B, ELAC1, CCDC57, FOXG1, ATP6V0A1, LAIR2, ATP9A, UPK3B, CLIC3,
ADAM23, IL11, HUWE1, HLA-DMB, MOG, CD79B, STC1, STOML1, BEST2, MAP2K5, DPF1, ABCG1, ZC2HC1C, MFAP3, A1CF, PTPRR, ACTG2, LMTK2, CLCN7, DNAJC4, FUT6, RASL11B, NFATC4, TAT, AAK1

Decreased expression (100):
H3C3, STARD3, PDE12, KBTBD11, LAMC3, ZNF358, DNAAF11, H3C8, TRABD, KRT9, TOM1, DLL3, OSMR, TEP1, PHLPP1, FRS3, PCOLCE, SLC27A3, TRAF2, GMEB1, C5, CISH, PC, SLC16A10, CPED1,
MMRN2, LHPP, MAGEF1, ZNF215, BEND5, GPR19, DOCK1, TBC1D17, LOC257152, KLHL3, ANKFY1, LSM14B, TMEM212, CDKL3, ELP3, ZFHX3, CTSF, MUL1, HERC6, BAHD1, TUBA4B, FCGRT, NCS1, SECISBP2, MTNAP1,
ACVR2B, HDAC5, STEEP1, TAGLN, NFIX, CCDC71, ODF2, SND1-IT1, PTPRH, GRTP1, FBXL7, ADPRM, XRCC1, WNT7A, ITK, PPP5C, ZNF671, PCDHGB5, R3HCC1L, PAK3, SLITRK5, CXCL1, FAM53B, ZNF385D, ATAT1,
PDE8B, ZNF286A, PDPR, RNF2, DBF4B, WDR33, DNAJC28, SPRYD7, SMAD7, HSPA1L, ALG12, PODXL2, MOGS, MATN3, SESN1, FKBP10, ARMC6, ISYNA1, BET1L, ZNF230, CCNJL, LRP3, IDI2-AS1, PIK3R2, PPP4R3B
